Set: LPAR6 knockdown 96h PC3
Species: Homo sapiens
Database: Enrichr library L1000 Kinase and GPCR Perturbations
Set type: genes differentially expressed after knockdown, knockout, mutation or overexpression of the named gene
Resource: https://clue.io/

Up-regulated or higher (300):
NPFFR1, CRYBG2, ADAMTS13, ARL4D, GAL3ST1, MUC1, SSTR1, MARK2, PDE6D, PHGDH, DPY19L1P1, ARL14, SERGEF, NPBWR2, FCGR2A, FBXW11, SETD2, CBR4, IMPG2, ZNF667, HSD17B14, PDGFA, TSSC4, ZNF280B, RPL37,
B3GALT2, CLTB, PPFIA3, XYLB, CD1A, DHX8, ME2, KLHL11, CD300C, MED16, MOCOS, ATXN3L, UBC, KIF5C, TLE6, DHDDS, TMEM143, SEMA4F, KIR3DL1, TRIM29, KIR2DL2, DUSP22, KCNJ14, SPRR1B, PIN4,
ADH1C, CARTPT, PPARD, KCNH1, CDS1, ARHGEF38, PELP1, OMP, MED25, HDAC3, CSH2, MCC, MYOC, MYRIP, STUM, CHD2, CSHL1, GRB10, MARCHF2, BARX1, POLR1F, PHF7, OR2H2, TNFRSF1B, GPR85,
CD151, LILRB5, TULP4, KIR2DS4, VPS26C, GSK3A, ARID5B, CSNK1G2, MYO7A, UCP3, MASP2, ZZEF1, MECP2, RPS15, CDR1, CSH1, TGFB3, STAP2, LCT, STX1A, PRSS8, HMG20B, FOXL2, PRKAG2, HBBP1,
DDIT4, APOBEC1, KIR3DL3, HEXIM1, GRIN1, LMX1B, OMG, LOC399904, HAAO, ZNF224, METTL22, TSLIG3A, NCLN, APC, MEF2A, STEEP1, RGS12, MYDGF, PITPNA, AKAP6, ZFYVE9, OSGIN1, TTLL3, DLX4, TRPA1,
ANTKMT, SNRPN, DAPK2, PWAR5, GRIK5, YAP1, GPD1, FSD1, KCNK13, CHRD, VAT1, HS2ST1, NOL10, TMPRSS5, TMEM74B, POU6F1, SFTPB, ATRX, PRKCE, CNOT4, SLC35E2A, EYA2, ALX4, RARA, IGLV4-60,
CLDN15, TNFAIP6, OR7C1, USP27X, AHNAK, GRIK1, CGA, CCDC88A, KCND3, IL1RN, DPYSL4, OPRD1, YPEL1, APBB1, KIR2DL1, MAPRE3, EXTL3, EPS8L1, AVPR1A, ADRB1, SEMA3D, GSC2, DERA, ID2B, UBXN1,
ARSF, SLC38A12, ZNF778, CA5BP1, ZNF814, NENF, ZFC3H1, C3orf18, MEP1B, CITED1, POLH, FBXO38, DKKL1, PRKACG, FAM184A, ETV6, ZNF446, LINC02249, ABCB4, HSD17B7, ZSCAN9, DEPP1, ZNF711, CLDN11, ZNF350,
ACKR5, CROCCP3, NBAS, CFAP410, C22orf31, ACR, WBP2, RTL8A, ANKRD55, GCM1, ZNF3, CNOT8, PPP1R11, ASMTL-AS1, NDUFAF7, NPPA, NR2F1, NPHP1, HOXA5, MTMR12, ZFTRAF1, SHC3, CACNA1D, PTPRF, CCT8L2,
MAD1L1, BST1, SUN1, H1-6, PSG1, NFIL3, RNF167, CDH15, MAPRE2, TNXB, PFKL, SPAG6, LUC7L3, SIAH1, FFAR3, ZNF175, CHMP5, ZNF573, FER1L4, NGB, CDH8, SETD6, SMO, KIAA0319, POLRMT,
IZUMO4, CCAR2, ELAC1, ARMC9, FUT2, RBP3, CCR6, BLCAP, LYPLA2, CHRNB2, MEF2D, H2BC4, ZNF324B, NFKBIL1, LOC202181, ADGRB2, PARP3, ZFP69B, IL12RB1, LINC01711, CACTIN, AOC2, EEF2, EWSR1, MAGEB4,
ZBP1, ZCCHC14, PEBP1, ANXA2P1, PSG3, KIR2DL3, MRTFA, CATSPERZ, DNM1, LSAMP, SH2B1, PPP4R4, ASPHD1, LILRA2, CA1, CDH22, C1QL1, PRG4, KCNK12, GRIA4, UCN, ZNF407, GNA15, ILRUN, ABCG5

Down-regulated or lower (300):
ACACA, ACRV1, ADCY10, AGK, AKAP5, ANAPC13, ANGEL2, ANKS1B, APEX1, ARMC7, ASB1, ASF1B, ASMT, ATF7, ATG2B, ATP10D, ATP1B1, ATP5F1C, ATP5IF1, ATP5MG, ATRAID, AZGP1P1, B9D2, BICDL1, BIRC5,
BMP6, BUB1, C11orf58, C16orf95, C2CD5, C5AR2, CCDC70, CCDC82, CCNB1, CCNC, CDC45, CDC50A, CDCA8, CDY1, CEACAM3, CERK, CERS6, CHRNA10, CHST10, CKS2, CLTA, CNGB3, CNMD, COPA, CRCP,
CRYGD, CSTF2T, CTAGE1, CTPS2, CTSW, CWF19L1, CXCL12, CYLC2, CYP2R1, DARS2, DDX54, DELEC1, DNAJB12, DNAJC16, DNPEP, DTYMK, DUS1L, DYNC1I2, EDDM3A, EEF1E1, ERCC8, EXOSC1, EXOSC2, F2RL3, FAM174B,
FANCA, FANCI, FASTKD2, FAT1, FIP1L1, FOXD2, FUT7, FZR1, GABPB1-IT1, GABRR1, GDNF, GFER, GFI1B, GINS3, GJA8, GLI1, GLP1R, GP1BA, GP2, GPATCH4, GPD2, GSTT4, H2AJ, H2BC11, H2BC15,
HACL2, HEXA-AS1, HJURP, HLA-F-AS1, HOXA3, HOXC6, HTR2B, HTR6, HTR7, ICA1, IFNA10, IFNA17, IFNA5, IFNA7, IL2, IL36G, IL9, IMPDH1, INTS7, INVS, IQSEC1, KCNK7, KIAA0509, KIF1C, KIF20A,
KIF20B, KIF2A, KIF2C, KL, KLF1, KLF8, KLHL18, KLHL20, KLRC4, KNL1, KRTAP4-7, LINC00472, LINC00588, LINC01558, LLPH, LOC100506571, LOC51145, LONP1, LRAT, LRCH1, LRRC19, LTB, LYPLA2P1, MAD2L1, MAGEB3,
MAP7, MEOX1, METTL18, MGAT2, MKRN3, MORC1, MPZL1, MRPS14, MTMR7, MTNAP1, MTNR1B, MTOR, MYF6, MYL7, NAGLU, NBEA, NEK2, NFX1, NIN, NME3, NOX3, NPEPL1, NR2C1, NRDE2, NUDT7,
NUP188, NYX, OARD1, OGFOD3, OR7A17, PAAF1, PAICS, PCDH11X, PCDHB12, PDCD6IP, PDE10A, PDHB, PFDN4, PHOX2B, PIGC, PIGV, PIWIL1, PLEK, POLR3F, PPIA, PPIAL4A, PPIL2, PPP2CA, PPP2R3C, PPP2R5A,
PPP2R5C, PREB, PRIM1, PRM1, PRPF6, PRRC2B, PSMD5, PSME2, PSMG2, PTPN14, PTTG3P, PURG, PVT1, RAD21L1, RAD50, RAMP2, RANBP2, RAPSN, RECQL5, REXO4, RFC3, RHBDD3, RHO, RNF32, RPA1,
RPL19, RPL27, RPL29, RPL39, RPS10, RPS12, RPS18, RPS20, RPS29, RRP1B, RSL24D1, RSU1, SC5D, SCAMP3, SCNN1G, SENP6, SLC18A1, SLC25A38, SLC26A10P, SLC29A2, SLC2A4RG, SLC35A1, SLC5A1, SLCO1C1, SNRNP27,
SNX29P2, SOX30, SPAG5, SPATA31C2, SPTLC1, SREBF1, SRRM2, STAB2, SUV39H2, SYNJ2BP, TAF9, TAL1, TAS2R7, TBC1D13, TBC1D19, TCP10L3, TEX11, TEX28, TFPI2, THSD4, TIMELESS, TIMM9, TMEM127, TMEM14B, TMEM50A,
TMEM97, TNFSF12, TP63, TPGS2, TRGV5, TRIM68, TTC27, TTTY2, TUB, UBE2N, ULK4, UNC50, UNKL, UPF3A, VENTXP1, WASHC3, WDR25, YEATS4, YTHDF3, ZBTB24, ZNF16, ZNF174, ZNF215, ZNF507, ZNF646
